Gene set: BBC3
Organism: Homo sapiens
Source: Harmonizome dataset LINCS L1000 CMAP CRISPR Knockout Consensus Signatures
Set type: gene perturbation
Association: gene-gene associations by differential expression of gene A following perturbation of gene B
Measurement: gene expression by L1000 assay
BCL2 binding component 3. This gene encodes a member of the BCL-2 family of proteins. This family member belongs to the BH3-only pro-apoptotic subclass. The protein cooperates with direct activator proteins to induce mitochondrial outer membrane permeabilization and apoptosis. It can bind to anti-apoptotic Bcl-2 family members to induce mitochondrial dysfunction and caspase activation. Because of its pro-apoptotic role, this gene is a potential drug target for cancer therapy and for tissue injury. Alternative splicing results in multiple transcript variants. [provided by RefSeq, Dec 2011] (NCBI Entrez Gene Database, 27113)
Link: https://ncbi.nlm.nih.gov/gene/27113

Increased expression (250):
S100A8, S100A9, SLPI, KLK10, HS2ST1, EIF5A, LCN2, HSPA1A, EGR1, STXBP2, DHRS2, BAX, KLK11, KLK7, CLTB, CA12, SPRR3, GPRC5A, SERPINB2, S100A12, KRT7, PI3, WWC1, TACSTD2, KLK5,
CDKN1A, NPEPL1, BMP4, CSTA, TESC, KLK8, BGN, NUDT9, TUBA4A, CASP2, ADM, GJA1, RHCG, SCEL, SPRR1B, CRCT1, HNRNPA0, TPM4, PDZK1IP1, SPRR2B, TM4SF1, RAB11FIP1, PLIN2, PPL, PPP1R15A,
CEMIP, BID, HMGCS1, SCNN1A, INHBA, LMO2, CEBPA, SPRR1A, FXYD2, CST1, CXADR, SIRPA, SAT1, RAB25, CCND3, SLC2A3, DNAJA3, ALDH3B1, PRPF4, SIK1, CRYAB, SLC31A2, CA2, HTRA1, KLK6,
CLDN10, TGFA, MAL, CD9, HK2, TRIM16, IPO13, TUFT1, S100A7, ZNF395, PLIN3, NRGN, PLBD1, HMOX1, JUNB, KRT23, ELANE, ETFB, CALR, QPCT, RHOB, SPINK5, TPD52L1, GALNT14, UPK1B,
PPP1R3C, VIPR1, CD55, AQP3, DSP, LTF, CSTB, THBS2, SORBS3, SNAP25, PITX1, MRPL18, H1-0, HSPB1, POLDIP2, ALDH3B2, MAX, ARHGEF3, ZNF91, RAB5IF, CXCL5, ELF3, CAMK2N1, FOLR1, MYH10,
NCALD, NMU, KCNJ15, ENC1, S100P, MBD2, TMED3, GSTP1, SERPINB5, TGFB1, ZNF185, RRS1, CTSV, CD74, PLK2, FST, SOX9, RGS4, ATP6V0B, CLDN1, AACS, EIF6, HBB, ASCL1, CST6,
NRN1, CEBPB, ZMAT3, NANS, CARMIL1, MT1HL1, PNPLA2, DNAJB1, TSPO, FDXR, MALL, SLC12A8, EREG, ERP44, DEFB1, FOXC1, PITX3, PF4, CRNN, PPARG, FDX1, ANGPTL4, CD37, CXCL8, EPS8L1,
ARPC5L, PPIF, MT1H, SLC1A1, EPB41L1, SHB, METRN, MYO6, CRABP2, ZFP36, RASAL1, TMEM243, BBLN, IL17RA, CNTN1, P3H2, REEP5, BCL3, CHAC1, PTK2B, ETHE1, MPO, CA6, PPP1R13L, PRSS3,
TGM1, TNIP1, CST4, MYOF, APH1A, FGFR1, COL11A1, BCAT1, CSGALNACT1, DDX21, SLC11A1, LMNB1, CXCL3, SIRT3, GALNT1, ATP6V1A, UBXN7, NEU1, FCN1, BBOX1, SLC6A3, U2AF1, BTG2, CST2, ACVR1B,
TMEM132A, CARHSP1, ZYX, ARID4A, SH3YL1, AREG, DSG3, BLVRB, BAALC, PSCA, GDF15, CTSD, RFC2, HIGD2A, BBC3, MSLN, SYT1, BBX, PSMD5, PPBP, SH3GLB1, SGK1, FOXD1, GRHPR, PLK3

Decreased expression (250):
FIS1, CXCL13, CCL19, SERPINF1, ADH1B, HNMT, NES, IDO1, GZMA, ENPP2, HLA-DQA1, JCHAIN, XPO7, SPRED2, P2RY14, ITGA4, ADH1C, PLAT, PRDX2, CYP3A4, TBX3, CXCL9, LSM5, EPB41L3, ENPP4,
CLIC2, STK26, NEFH, A2M, PAGE4, IGF1, COL4A5, ATP8A1, RTN1, CCL4, CEP15, LUM, GSAP, TFPI, DIXDC1, LUC7L3, OGN, PBX3, LPCAT1, HMGB2, COL21A1, PRKCB, ZNF589, CPA3, TXLNA,
ZBTB20, RAB38, SELENOP, IFI44L, RARRES2, FXYD1, AZGP1, TGM2, RPL10, C4BPA, CDC42EP3, ABCB1, COL14A1, OLFM4, GOLGA8H, CDO1, PLA2G2A, SLAMF7, TMSB15A, TOX3, ADAMDEC1, CTSK, GPR171, CXCL11, CLCA1,
DNASE1L3, NLGN4X, CYP2C9, ABCA5, ARPP19, LGR5, TARP, IFI27, DST, KCNN2, DKFZP586I1420, CTSC, KMO, CDKN2A, MAF, TMEM158, MAOA, SFRP4, RSAD2, COL4A6, KCNJ2, CXCL10, MME, MARCHF8, VAMP1,
GSTT1, CNN3, ABCA8, LCK, NID1, UBL3, SLC5A6, DUT, ANK2, HSD17B6, ZBTB10, ALDH1A2, SNX10, GZMK, EIF1AY, GZMB, RAMP1, GET1, KAT2B, TSPAN7, OGFOD3, GNG11, PSMA2, FGF13, NANOG,
KANK2, LYST, THBS1, AKR7A2, BAG2, REG3A, CROCCP2, GTF2H2B, FKBP11, GREB1, ANKRD10, MPPED2, FRZB, RARRES1, CD8A, ANKS1B, RUFY3, PTGER4, GOLGA8A, NELL2, GPR183, DENND1B, SI, NFATC3, FAXDC2,
TARDBP, SLC37A4, KCNAB1, PFDN4, GCH1, SLC38A4, SFN, CHN2, DPYD, XAF1, SORBS1, OLFM1, SELENBP1, ARG2, IL7, CYP1B1, GCK, ZBTB18, FABP1, CHRDL1, CAVIN3, NR3C2, SDC3, CD38, TRMT5,
LANCL1, MMP12, UGT2B17, EPHB2, PENK, ALG13, SUCLG2, SMCHD1, CD40, PRF1, KCND3, TFAP2A, FGL2, METTL3, PLN, PTTG1, IL17RB, CD302, APOBEC3G, SPRY2, PDZD2, DESI1, GALNT7, CDC20, ZEB2,
CD81, SAMSN1, RSRP1, SETMAR, FOXF1, SKIC3, PPP3CB, DCN, CYP3A7, FAM3C, TNKS, DPY19L1, RUNDC3B, ISL1, SFTPA2, DDX60, ENPP1, RTN2, SKP2, TMEM176B, CERK, RNASE1, THAP12, ACSL5, MDK,
PLPP3, EFNB2, CFHR2, EPHX2, GFOD3P, IFI16, HPGD, AKAP7, LPXN, YTHDF3, FANCL, SYNE1, PTP4A2, HMGN2, PNISR, TRAF5, PTGIS, AMT, RGS1, PLA2G7, CD52, PRKAR2B, TMEM255A, GPR18, PTGDS
